Organism: Homo sapiens
Source: Harmonizome dataset LINCS L1000 CMAP Signatures of Differentially Expressed Genes for Small Molecules
Set type: small molecule perturbation
Association: gene-small molecule associations by differential expression of gene following small molecule perturbation
Measurement: gene expression by L1000 assay

Increased expression (82):
1060P11.3, ABHD4, AKR1C1, AMDHD2, ARID5B, ATP9A, AZGP1, BCL2L13, BHLHE41, BIK, CAMK2N1, CAPG, CDKN1A, CES1, CFB, CFD, COL11A1, CREG1, CTSA, CTSB, CYP1B1, DRAM1, DSP, EIF4B, ENO2,
FBLN1, FGFR4, FTH1, GCLC, GLRX, GLUL, GPNMB, GPX2, GRN, HADHA, HLA-B, HLA-G, IFITM1, IRS2, KCNJ2, KLHDC2, KLHL9, KRT15, LGALS3, LGR5, LPAR6, MEIS2, MME, MMP7, MSMB,
MTMR11, MXI1, NEU1, NUPR1, OLFM4, ORAI3, PDE8B, PIK3R1, PSAP, RAB15, RAP1GAP, RARRES1, RB1CC1, RFNG, SAT1, SCPEP1, SLC25A1, SLC67A1, SPP1, SULF1, SYBU, TMT1A, TPP1, TRAPPC6A, TRIM2,
TRIM22, TSKU, VAMP1, VAT1, VWA5A, YPEL5, ZMAT3

Decreased expression (98):
- ANP32E (acidic nuclear phosphoprotein 32 family member E)
- ARMCX2 (armadillo repeat containing X-linked 2)
- ASF1B (anti-silencing function 1B histone chaperone)
- AURKA (aurora kinase A)
- BIRC5 (baculoviral IAP repeat containing 5)
- BRCA1 (BRCA1 DNA repair associated)
- BUB1 (BUB1 mitotic checkpoint serine/threonine kinase)
- CBLB (Cbl proto-oncogene B)
- CCL19 (C-C motif chemokine ligand 19)
- CCNA2 (cyclin A2)
- CCNB2 (cyclin B2)
- CD24 (CD24 molecule)
- CDC20 (cell division cycle 20)
- CDC25A (cell division cycle 25A)
- CDCA8 (cell division cycle associated 8)
- CDK1 (cyclin dependent kinase 1)
- CDKN3 (cyclin dependent kinase inhibitor 3)
- CENPA (centromere protein A)
- CENPN (centromere protein N)
- CIT (citron rho-interacting serine/threonine kinase)
- CKS1B (CDC28 protein kinase regulatory subunit 1B)
- COL3A1 (collagen type III alpha 1 chain)
- CORO1A (coronin 1A)
- CXCL1 (C-X-C motif chemokine ligand 1)
- CXCL12 (C-X-C motif chemokine ligand 12)
- CXCL14 (C-X-C motif chemokine ligand 14)
- DCK (deoxycytidine kinase)
- DLC1 (DLC1 Rho GTPase activating protein)
- DLGAP5 (DLG associated protein 5)
- EFEMP1 (EGF-like fibulin extracellular matrix protein 1)
- ENPP2 (ectonucleotide pyrophosphatase/phosphodiesterase 2)
- EPB41L2 (erythrocyte membrane protein band 4.1 like 2)
- EZH2 (enhancer of zeste 2 polycomb repressive complex 2 subunit)
- FABP5 (fatty acid binding protein 5)
- FLG (filaggrin)
- FLNB (filamin B)
- G0S2 (G0/G1 switch 2)
- GINS2 (GINS complex subunit 2)
- HJURP (Holliday junction recognition protein)
- HOPX (HOP homeobox)
- ITGB1BP1 (integrin subunit beta 1 binding protein 1)
- JPT1 (Jupiter microtubule associated homolog 1)
- KHDRBS3 (KH RNA binding domain containing, signal transduction associated 3)
- KIF14 (kinesin family member 14)
- KIF18B (kinesin family member 18B)
- KIF20A (kinesin family member 20A)
- KIF4A (kinesin family member 4A)
- LMNB1 (lamin B1)
- MAD2L1 (mitotic arrest deficient 2 like 1)
- MCM10 (minichromosome maintenance 10 replication initiation factor)
- MELK (maternal embryonic leucine zipper kinase)
- MKI67 (marker of proliferation Ki-67)
- MYCBP (MYC binding protein)
- NCAPG (non-SMC condensin I complex subunit G)
- NCAPH (non-SMC condensin I complex subunit H)
- NNMT (nicotinamide N-methyltransferase)
- ODC1 (ornithine decarboxylase 1)
- OLFM1 (olfactomedin 1)
- PBK (PDZ binding kinase)
- PHGDH (phosphoglycerate dehydrogenase)
- PIMREG (PICALM interacting mitotic regulator)
- PLK1 (polo like kinase 1)
- PLS3 (plastin 3)
- POLE2 (DNA polymerase epsilon 2, accessory subunit)
- POLR2I (RNA polymerase II subunit I)
- PPP1R14B (protein phosphatase 1 regulatory inhibitor subunit 14B)
- PPP2R3C (protein phosphatase 2 regulatory subunit B''gamma)
- PSMD10 (proteasome 26S subunit, non-ATPase 10)
- PSPH (phosphoserine phosphatase)
- PTTG1 (PTTG1 regulator of sister chromatid separation, securin)
- PTX3 (pentraxin 3)
- RBP1 (retinol binding protein 1)
- RCAN1 (regulator of calcineurin 1)
- RFC2 (replication factor C subunit 2)
- RGS2 (regulator of G protein signaling 2)
- RHOB (ras homolog family member B)
- RNASEH2A (ribonuclease H2 subunit A)
- RPA3 (replication protein A3)
- RPL39L (ribosomal protein L39 like)
- RRM2 (ribonucleotide reductase regulatory subunit M2)
- SNRNP25 (small nuclear ribonucleoprotein U11/U12 subunit 25)
- SPAG5 (sperm associated antigen 5)
- STMN1 (stathmin 1)
- SUV39H1 (SUV39H1 histone lysine methyltransferase)
- TACC3 (transforming acidic coiled-coil containing protein 3)
- TAF15 (TATA-box binding protein associated factor 15)
- TBCB (tubulin folding cofactor B)
- TFF3 (trefoil factor 3)
- THBS1 (thrombospondin 1)
- TMPO (thymopoietin)
- TNFAIP6 (TNF alpha induced protein 6)
- TOP2A (DNA topoisomerase II alpha)
- TPM1 (tropomyosin 1)
- TPX2 (TPX2 microtubule nucleation factor)
- TUBA4A (tubulin alpha 4a)
- UBE2C (ubiquitin conjugating enzyme E2 C)
- UGCG (UDP-glucose ceramide glucosyltransferase)
- ZMYM2 (zinc finger MYM-type containing 2)

Gene list: BRD-K73293050_S1170_A549_24.0_h_10.0_um
